Gene list: LJP008 HCC515 24H-IOX2-10
Species: Homo sapiens
Database: Enrichr library LINCS L1000 Chem Pert
Set type: genes differentially expressed after treatment with a drug or compound
Resource: https://clue.io/

Up-regulated or higher (56):
- SNAP25 (synaptosome associated protein 25)
- SEMA3C (semaphorin 3C)
- STC1 (stanniocalcin 1)
- BNIP3 (BCL2 interacting protein 3)
- SLC34A2 (solute carrier family 34 member 2)
- FAM162A (family with sequence similarity 162 member A)
- AK4 (adenylate kinase 4)
- ALDOC (aldolase, fructose-bisphosphate C)
- PDZK1IP1 (PDZK1 interacting protein 1)
- GLRX (glutaredoxin)
- PON2 (paraoxonase 2)
- P4HA1 (prolyl 4-hydroxylase subunit alpha 1)
- CHN1 (chimerin 1)
- AKR1C3 (aldo-keto reductase family 1 member C3)
- FOLR1 (folate receptor alpha)
- RHOB (ras homolog family member B)
- PFKP (phosphofructokinase, platelet)
- PCP4 (Purkinje cell protein 4)
- WSB1 (WD repeat and SOCS box containing 1)
- COLEC12 (collectin subfamily member 12)
- OXTR (oxytocin receptor)
- TRIP6 (thyroid hormone receptor interactor 6)
- DCLK1 (doublecortin like kinase 1)
- PIP (prolactin induced protein)
- SLC16A3 (solute carrier family 16 member 3)
- AKR1C1 (aldo-keto reductase family 1 member C1)
- SLC6A8 (solute carrier family 6 member 8)
- PGK1 (phosphoglycerate kinase 1)
- LBH (LBH regulator of Wnt signaling pathway)
- DDIT4 (DNA damage inducible transcript 4)
- NDRG1 (N-myc downstream regulated 1)
- KRT7 (keratin 7)
- RNASET2 (ribonuclease T2)
- VEGFA (vascular endothelial growth factor A)
- PNMA2 (PNMA family member 2)
- TMEM45A (transmembrane protein 45A)
- AKR1C2 (aldo-keto reductase family 1 member C2)
- TPBG (trophoblast glycoprotein)
- TFPI (tissue factor pathway inhibitor)
- EMX2 (empty spiracles homeobox 2)
- ITGA3 (integrin subunit alpha 3)
- GNB5 (G protein subunit beta 5)
- BHLHE40 (basic helix-loop-helix family member e40)
- SCGB1A1 (secretoglobin family 1A member 1)
- OSMR (oncostatin M receptor)
- ARHGAP29 (Rho GTPase activating protein 29)
- LOXL2 (lysyl oxidase like 2)
- SPAG4 (sperm associated antigen 4)
- CP (ceruloplasmin)
- IGFBP3 (insulin like growth factor binding protein 3)
- LOX (lysyl oxidase)
- KDM3A (lysine demethylase 3A)
- ENO2 (enolase 2)
- BNIP3L (BCL2 interacting protein 3 like)
- SLC38A1 (solute carrier family 38 member 1)
- VLDLR (very low density lipoprotein receptor)

Down-regulated or lower (37):
- ASPN (asporin)
- BGN (biglycan)
- C5AR1 (complement C5a receptor 1)
- C7 (complement C7)
- CASP7 (caspase 7)
- CCL18 (C-C motif chemokine ligand 18)
- CCL19 (C-C motif chemokine ligand 19)
- CCND2 (cyclin D2)
- CD52 (CD52 molecule)
- CLEC11A (C-type lectin domain containing 11A)
- COL3A1 (collagen type III alpha 1 chain)
- COMP (cartilage oligomeric matrix protein)
- CST7 (cystatin F)
- ENO3 (enolase 3)
- FCER1G (Fc epsilon receptor Ig)
- FCN1 (ficolin 1)
- FXYD6 (FXYD domain containing ion transport regulator 6)
- GBP1 (guanylate binding protein 1)
- GZMA (granzyme A)
- GZMB (granzyme B)
- HLA-DPA1 (major histocompatibility complex, class II, DP alpha 1)
- IFI30 (IFI30 lysosomal thiol reductase)
- IL7R (interleukin 7 receptor)
- LTF (lactotransferrin)
- LYZ (lysozyme)
- MNDA (myeloid cell nuclear differentiation antigen)
- NES (nestin)
- PDCD4 (programmed cell death 4)
- PDGFRA (platelet derived growth factor receptor alpha)
- PHLDA1 (pleckstrin homology like domain family A member 1)
- PITX1 (paired like homeodomain 1)
- PLA2G2A (phospholipase A2 group IIA)
- PLBD1 (phospholipase B domain containing 1)
- PTCH1 (patched 1)
- SERPINB5 (serpin family B member 5)
- TPSB2 (tryptase beta 2)
- TYROBP (transmembrane immune signaling adaptor TYROBP)
